# BRD-K34014345_-666_A375_6.0_h_10.0_um

Organism: Homo sapiens
Source: Harmonizome dataset LINCS L1000 CMAP Signatures of Differentially Expressed Genes for Small Molecules
Set type: small molecule perturbation
Association: gene-small molecule associations by differential expression of gene following small molecule perturbation
Measurement: gene expression by L1000 assay

Increased expression (55):
IL6ST, KRT7, CCR7, NME4, RHOBTB3, RDX, APOD, SERPINE2, BANK1, CYBA, HOPX, ALCAM, MAP7, AQP3, IGFBP4, PMP2, TRIB2, IGHM, CCL18, CYP1B1, CD59, SLC27A2, LAMP5, WNT5A, SRPX,
SLC1A1, HOXC6, LPL, CDKN1C, TBX3, MGLL, FNDC3B, TNC, RRP8, S100B, HSPA1A, DNAJC6, WASHC4, HTATIP2, PPARG, MAP3K5, C7, SFRP1, TSPAN13, SLC39A8, TGFBI, CCL19, ST3GAL5, COBL, CSGALNACT1,
TCN1, CPS1, RPS11, TSC22D1, TSPAN8

Decreased expression (58):
- LYPD1 (LY6/PLAUR domain containing 1)
- BCAM (basal cell adhesion molecule (Lutheran blood group))
- PPP2R5E (protein phosphatase 2 regulatory subunit B'epsilon)
- DHCR24 (24-dehydrocholesterol reductase)
- CCL20 (C-C motif chemokine ligand 20)
- ADIRF (adipogenesis regulatory factor)
- FGFR1 (fibroblast growth factor receptor 1)
- GJA1 (gap junction protein alpha 1)
- CP (ceruloplasmin)
- ASS1 (argininosuccinate synthase 1)
- GBP1 (guanylate binding protein 1)
- S100A9 (S100 calcium binding protein A9)
- CD200 (CD200 molecule)
- PI3 (peptidase inhibitor 3)
- ACAT2 (acetyl-CoA acetyltransferase 2)
- RGCC (regulator of cell cycle)
- CCL5 (C-C motif chemokine ligand 5)
- AKR1B10 (aldo-keto reductase family 1 member B10)
- COL6A1 (collagen type VI alpha 1 chain)
- DACH1 (dachshund family transcription factor 1)
- PEG10 (paternally expressed 10)
- ESR1 (estrogen receptor 1)
- BCHE (butyrylcholinesterase)
- NRIP1 (nuclear receptor interacting protein 1)
- COL8A2 (collagen type VIII alpha 2 chain)
- IFI27 (interferon alpha inducible protein 27)
- KRAS (KRas proto-oncogene, GTPase)
- DEFB1 (defensin beta 1)
- STC2 (stanniocalcin 2)
- CCL4 (C-C motif chemokine ligand 4)
- TMEM45A (transmembrane protein 45A)
- PLEKHM1 (pleckstrin homology and RUN domain containing M1)
- CPE (carboxypeptidase E)
- S100A8 (S100 calcium binding protein A8)
- PRUNE2 (prune homolog 2 with BCH domain)
- MX1 (MX dynamin like GTPase 1)
- SNX7 (sorting nexin 7)
- LRRC17 (leucine rich repeat containing 17)
- SQLE (squalene epoxidase)
- RGS1 (regulator of G protein signaling 1)
- SULF1 (sulfatase 1)
- APBB2 (amyloid beta precursor protein binding family B member 2)
- GLUL (glutamate-ammonia ligase)
- SLC6A8 (solute carrier family 6 member 8)
- MNDA (myeloid cell nuclear differentiation antigen)
- 1060P11.3
- ASPN (asporin)
- TWIST1 (twist family bHLH transcription factor 1)
- CAP2 (cyclase associated actin cytoskeleton regulatory protein 2)
- CD24 (CD24 molecule)
- NCF2 (neutrophil cytosolic factor 2)
- CX3CR1 (C-X3-C motif chemokine receptor 1)
- PLK2 (polo like kinase 2)
- CEACAM7 (CEA cell adhesion molecule 7)
- WARS1 (tryptophanyl-tRNA synthetase 1)
- CXCL10 (C-X-C motif chemokine ligand 10)
- GUCY1A1 (guanylate cyclase 1 soluble subunit alpha 1)
- NREP (neuronal regeneration related protein)
